Organism: Homo sapiens
Source: Harmonizome dataset Tahoe Therapeutics Tahoe 100M Perturbation Atlas
Set type: drug perturbation
Association: gene-drug perturbation associations by differential expression of gene following drug perturbation
Measurement: gene expression by RNA-seq

Increased expression (100):
HSP90AB1, RPL3, HSPA9, TPM3, LDHA, RRM2, HSP90AA1, PCBP2, SCD, HNRNPA1, ERO1A, EEF2, CALR, ASPH, HMGA2, AKAP12, HSPA8, MCL1, FTL, MYL12A, CANX, MACF1, APLP2, ERC1, RPL13A,
VIM, HDGF, SET, ERRFI1, MYH9, YAP1, LRMDA, RPL37, PITPNC1, CPNE1, SEMA3C, EEF1G, MMP12, ANK2, SERPINB2, JMJD1C, ALDH1A1, ENO1, AARS1, BRD2, EZR, SRRM2, CTNNA1, AGAP1, SPTBN1,
DNAJC5, SMC1A, RPS4X, PDIA6, ADAR, TPM4, RPS12, FLNA, IPO7, HSP90B1, SPATS2, PRKCE, P4HB, TAF15, SESN2, DYNC1H1, MYL12B, TCP1, NUMA1, HNRNPU, VMP1, NDUFV2, PPP1R15A, MSH6, RTN4,
MAP1B, TXNRD1, MKI67, CHD4, EIF4G1, PCM1, MAGEA4, PKM, NCOR2, CEP250, UAP1, WWOX, INTS6, RPS8, HNRNPA3, DDIT3, HNRNPH3, GJA1, RPL18A, RPL37A, APP, TAF1, POTEF, ERBIN, RNF213

Decreased expression (100):
- CELF2 (CUGBP Elav-like family member 2)
- SEMA3A (semaphorin 3A)
- PCDH7 (protocadherin 7)
- ERBB4 (erb-b2 receptor tyrosine kinase 4)
- ADGRG6 (adhesion G protein-coupled receptor G6)
- ZNF804A (zinc finger protein 804A)
- TMSB10 (thymosin beta 10)
- MGAT4C (MGAT4 family member C)
- ROBO2 (roundabout guidance receptor 2)
- ZBTB20 (zinc finger and BTB domain containing 20)
- CXADR (CXADR cell adhesion molecule)
- NLGN1 (neuroligin 1)
- PDE4D (phosphodiesterase 4D)
- ARL6IP1 (ARL6 interacting reticulophagy regulator 1)
- DST (dystonin)
- EDN1 (endothelin 1)
- OXR1 (oxidation resistance 1)
- STARD4 (StAR related lipid transfer domain containing 4)
- TENM3 (teneurin transmembrane protein 3)
- NR5A2 (nuclear receptor subfamily 5 group A member 2)
- ECT2 (epithelial cell transforming 2)
- KLF6 (KLF transcription factor 6)
- RPS24 (ribosomal protein S24)
- SNCA (synuclein alpha)
- TEAD1 (TEA domain transcription factor 1)
- LRRTM4 (leucine rich repeat transmembrane neuronal 4)
- EGLN1 (egl-9 family hypoxia inducible factor 1)
- PUM2 (pumilio RNA binding family member 2)
- SLC38A2 (solute carrier family 38 member 2)
- LRPPRC (leucine rich pentatricopeptide repeat containing)
- CDK6 (cyclin dependent kinase 6)
- SYT1 (synaptotagmin 1)
- TMEM131 (transmembrane protein 131)
- DLC1 (DLC1 Rho GTPase activating protein)
- TMEM123 (transmembrane protein 123)
- TAS2R14 (taste 2 receptor member 14)
- BIRC3 (baculoviral IAP repeat containing 3)
- NF1 (neurofibromin 1)
- CEP95 (centrosomal protein 95)
- SMURF2 (SMAD specific E3 ubiquitin protein ligase 2)
- MTAP (methylthioadenosine phosphorylase)
- MPG (N-methylpurine DNA glycosylase)
- PRR16 (proline rich 16)
- RSRC1 (arginine and serine rich coiled-coil 1)
- SLC25A36 (solute carrier family 25 member 36)
- LMO7 (LIM domain 7)
- CRISPLD1 (cysteine rich secretory protein LCCL domain containing 1)
- BRWD1 (bromodomain and WD repeat domain containing 1)
- BIRC6 (baculoviral IAP repeat containing 6)
- AP3B1 (adaptor related protein complex 3 subunit beta 1)
- CALM2 (calmodulin 2)
- MARCHF6 (membrane associated ring-CH-type finger 6)
- ANKRD28 (ankyrin repeat domain 28)
- POU2F1 (POU class 2 homeobox 1)
- GASK1B (golgi associated kinase 1B)
- NUCKS1 (nuclear casein kinase and cyclin dependent kinase substrate 1)
- RAD21 (RAD21 cohesin complex component)
- SCLT1 (sodium channel and clathrin linker 1)
- ZFP91 (ZFP91 zinc finger protein, atypical E3 ubiquitin ligase)
- WDR43 (WD repeat domain 43)
- RPL6 (ribosomal protein L6)
- CDK17 (cyclin dependent kinase 17)
- TAF1D (TATA-box binding protein associated factor, RNA polymerase I subunit D)
- NEK7 (NIMA related kinase 7)
- TMEM41B (transmembrane protein 41B)
- KLHL24 (kelch like family member 24)
- CENPE (centromere protein E)
- PPP2R2A (protein phosphatase 2 regulatory subunit Balpha)
- MYPN (myopalladin)
- NCOR1 (nuclear receptor corepressor 1)
- DHX36 (DEAH-box helicase 36)
- CSE1L (chromosome segregation 1 like)
- ZNF217 (zinc finger protein 217)
- OSBPL8 (oxysterol binding protein like 8)
- ETNK1 (ethanolamine kinase 1)
- CLDN1 (claudin 1)
- KIF5B (kinesin family member 5B)
- MON2 (MON2 regulator of endosome-to-Golgi trafficking)
- RB1CC1 (RB1 inducible coiled-coil 1)
- TWSG1 (twisted gastrulation BMP signaling modulator 1)
- BIRC2 (baculoviral IAP repeat containing 2)
- CNOT2 (CCR4-NOT transcription complex subunit 2)
- EDARADD (EDAR associated via death domain)
- G2E3 (G2/M-phase specific E3 ubiquitin protein ligase)
- PCNP (PEST proteolytic signal containing nuclear protein)
- ARB2A (ARB2 cotranscriptional regulator A)
- RPL26 (ribosomal protein L26)
- RAP1GDS1 (Rap1 GTPase-GDP dissociation stimulator 1)
- CCT4 (chaperonin containing TCP1 subunit 4)
- CARD16 (caspase recruitment domain family member 16)
- CMSS1 (cms1 ribosomal small subunit homolog)
- ARID2 (AT-rich interaction domain 2)
- MEMO1 (mediator of cell motility 1)
- CCNG1 (cyclin G1)
- CHD1 (chromodomain helicase DNA binding protein 1)
- RASAL2 (RAS protein activator like 2)
- PRR11 (proline rich 11)
- MIS18BP1 (MIS18 binding protein 1)
- TCERG1 (transcription elongation regulator 1)
- DLG1 (discs large MAGUK scaffold protein 1)

Gene set: Artesunate_A-427
Artesunate perturbation in A-427 cell line (Tahoe Therapeutics)
